# Elagolix sodium_RPMI-7951

Organism: Homo sapiens
Source: Harmonizome dataset Tahoe Therapeutics Tahoe 100M Perturbation Atlas
Set type: drug perturbation
Association: gene-drug perturbation associations by differential expression of gene following drug perturbation
Measurement: gene expression by RNA-seq

Elagolix sodium perturbation in RPMI-7951 cell line (Tahoe Therapeutics)

Increased expression (100):
- IGFBP3 (insulin like growth factor binding protein 3)
- VEGFA (vascular endothelial growth factor A)
- HDAC9 (histone deacetylase 9)
- SLC6A6 (solute carrier family 6 member 6)
- ASPH (aspartate beta-hydroxylase)
- PLEC (plectin)
- SMAD3 (SMAD family member 3)
- FHIT (fragile histidine triad diadenosine triphosphatase)
- NAV1 (neuron navigator 1)
- MSN (moesin)
- HUWE1 (HECT, UBA and WWE domain containing E3 ubiquitin protein ligase 1)
- MCL1 (MCL1 apoptosis regulator, BCL2 family member)
- ZSWIM6 (zinc finger SWIM-type containing 6)
- TMEM178B (transmembrane protein 178B)
- HIVEP2 (HIVEP zinc finger 2)
- KCNMA1 (potassium calcium-activated channel subfamily M alpha 1)
- ITPR1 (inositol 1,4,5-trisphosphate receptor type 1)
- HIVEP3 (HIVEP zinc finger 3)
- CEMIP (cell migration inducing hyaluronidase 1)
- COL5A1 (collagen type V alpha 1 chain)
- AKAP12 (A-kinase anchoring protein 12)
- RNF213 (ring finger protein 213)
- AGRN (agrin)
- MAGI2 (membrane associated guanylate kinase, WW and PDZ domain containing 2)
- PDLIM5 (PDZ and LIM domain 5)
- INTS6 (integrator complex subunit 6)
- IFI44L (interferon induced protein 44 like)
- NRIP1 (nuclear receptor interacting protein 1)
- KYNU (kynureninase)
- SLC4A7 (solute carrier family 4 member 7)
- ANGPTL4 (angiopoietin like 4)
- OGT (O-linked N-acetylglucosamine (GlcNAc) transferase)
- HPCAL1 (hippocalcin like 1)
- LPP (LIM domain containing preferred translocation partner in lipoma)
- EGR1 (early growth response 1)
- GLS2 (glutaminase 2)
- LAMC1 (laminin subunit gamma 1)
- FAT1 (FAT atypical cadherin 1)
- GLIS3 (GLIS family zinc finger 3)
- GFPT2 (glutamine--fructose-6-phosphate transaminase 2)
- PLEKHA4 (pleckstrin homology domain containing A4)
- SETBP1 (SET binding protein 1)
- APCDD1L (APC down-regulated 1 like)
- HSPA8 (heat shock protein family A (Hsp70) member 8)
- DNHD1 (dynein heavy chain domain 1)
- SPTAN1 (spectrin alpha, non-erythrocytic 1)
- IGFN1 (immunoglobulin like and fibronectin type III domain containing 1)
- SHISA5 (shisa family member 5)
- EXOC6B (exocyst complex component 6B)
- PRRC2A (proline rich coiled-coil 2A)
- ARRDC3 (arrestin domain containing 3)
- ZMIZ1 (zinc finger MIZ-type containing 1)
- NFATC2 (nuclear factor of activated T cells 2)
- COL5A3 (collagen type V alpha 3 chain)
- PPP1R15A (protein phosphatase 1 regulatory subunit 15A)
- HMGA2 (high mobility group AT-hook 2)
- TIAM2 (TIAM Rac1 associated GEF 2)
- SAMD4A (sterile alpha motif domain containing 4A)
- TGM2 (transglutaminase 2)
- APLP2 (amyloid beta precursor like protein 2)
- RPS17 (ribosomal protein S17)
- GBE1 (1,4-alpha-glucan branching enzyme 1)
- HOMER1 (homer scaffold protein 1)
- SFPQ (splicing factor proline and glutamine rich)
- DGKI (diacylglycerol kinase iota)
- CCN4 (cellular communication network factor 4)
- DDX60L (DExD/H-box 60 like)
- TAF1 (TATA-box binding protein associated factor 1)
- FOSL1 (FOS like 1, AP-1 transcription factor subunit)
- ABL2 (ABL proto-oncogene 2, non-receptor tyrosine kinase)
- TPM3 (tropomyosin 3)
- SPSB1 (splA/ryanodine receptor domain and SOCS box containing 1)
- SRRM2 (serine/arginine repetitive matrix 2)
- ATXN1 (ataxin 1)
- AGO2 (argonaute RISC catalytic component 2)
- FLNA (filamin A)
- NABP1 (nucleic acid binding protein 1)
- LRMDA (leucine rich melanocyte differentiation associated)
- EXOSC3 (exosome component 3)
- TAPBP (TAP binding protein)
- ARHGAP22 (Rho GTPase activating protein 22)
- SMYD3 (SET and MYND domain containing 3)
- SMOX (spermine oxidase)
- CSMD2 (CUB and Sushi multiple domains 2)
- CFAP44 (cilia and flagella associated protein 44)
- ENO2 (enolase 2)
- LINC02798 (long independently transcribed non-coding RNA 2798)
- BNIP3L (BCL2 interacting protein 3 like)
- NHS (NHS actin remodeling regulator)
- PPFIA4 (PPFI scaffold protein A4)
- FAM219A (family with sequence similarity 219 member A)
- TRAPPC9 (trafficking protein particle complex subunit 9)
- IPO9 (importin 9)
- MPRIP (myosin phosphatase Rho interacting protein)
- VAV2 (vav guanine nucleotide exchange factor 2)
- BRIP1 (BRCA1 interacting DNA helicase 1)
- LOC112694756 (uncharaterized LOC112694756)
- BICD1 (BICD cargo adaptor 1)
- CAMTA1 (calmodulin binding transcription activator 1)
- PIEZO1 (piezo type mechanosensitive ion channel component 1 (Er blood group))

Decreased expression (100):
- VIM (vimentin)
- FN1 (fibronectin 1)
- GAPDH (glyceraldehyde-3-phosphate dehydrogenase)
- COL1A1 (collagen type I alpha 1 chain)
- COL1A2 (collagen type I alpha 2 chain)
- HSPA5 (heat shock protein family A (Hsp70) member 5)
- HSP90B1 (heat shock protein 90 beta family member 1)
- PGK1 (phosphoglycerate kinase 1)
- TIMP3 (TIMP metallopeptidase inhibitor 3)
- HLA-B (major histocompatibility complex, class I, B)
- PTMA (prothymosin alpha)
- GOLGA4 (golgin A4)
- TPM4 (tropomyosin 4)
- FTL (ferritin light chain)
- ZMYND8 (zinc finger MYND-type containing 8)
- TMSB10 (thymosin beta 10)
- RRBP1 (ribosome binding protein 1)
- P4HA2 (prolyl 4-hydroxylase subunit alpha 2)
- TPT1 (tumor protein, translationally-controlled 1)
- GNAS (GNAS complex locus)
- TFPI2 (tissue factor pathway inhibitor 2)
- IER3 (immediate early response 3)
- CALU (calumenin)
- MMP12 (matrix metallopeptidase 12)
- KDM3A (lysine demethylase 3A)
- RAB7A (RAB7A, member RAS oncogene family)
- P4HA1 (prolyl 4-hydroxylase subunit alpha 1)
- NAMPT (nicotinamide phosphoribosyltransferase)
- IQGAP1 (IQ motif containing GTPase activating protein 1)
- CALR (calreticulin)
- ITGB1 (integrin subunit beta 1)
- PKM (pyruvate kinase M1/2)
- ZNF292 (zinc finger protein 292)
- LDHA (lactate dehydrogenase A)
- MT2A (metallothionein 2A)
- RPS6 (ribosomal protein S6)
- ARPC2 (actin related protein 2/3 complex subunit 2)
- DLG1 (discs large MAGUK scaffold protein 1)
- CD44 (CD44 molecule (IN blood group))
- RBPJ (recombination signal binding protein for immunoglobulin kappa J region)
- SEPTIN7 (septin 7)
- HIF1A (hypoxia inducible factor 1 subunit alpha)
- ERO1A (endoplasmic reticulum oxidoreductase 1 alpha)
- RBM39 (RNA binding motif protein 39)
- ARL4C (ARF like GTPase 4C)
- B2M (beta-2-microglobulin)
- YWHAZ (tyrosine 3-monooxygenase/tryptophan 5-monooxygenase activation protein zeta)
- PDE4D (phosphodiesterase 4D)
- CD109 (CD109 molecule)
- CXCL8 (C-X-C motif chemokine ligand 8)
- IFI16 (interferon gamma inducible protein 16)
- S100A6 (S100 calcium binding protein A6)
- PLOD2 (procollagen-lysine,2-oxoglutarate 5-dioxygenase 2)
- TMEM158 (transmembrane protein 158)
- LMAN1 (lectin, mannose binding 1)
- CANX (calnexin)
- ABCA1 (ATP binding cassette subfamily A member 1)
- BRWD3 (bromodomain and WD repeat domain containing 3)
- MEF2A (myocyte enhancer factor 2A)
- MAP4 (microtubule associated protein 4)
- ENO1 (enolase 1)
- PDIA3 (protein disulfide isomerase family A member 3)
- TPM1 (tropomyosin 1)
- SLC25A36 (solute carrier family 25 member 36)
- WSB1 (WD repeat and SOCS box containing 1)
- S100A10 (S100 calcium binding protein A10)
- RAB1A (RAB1A, member RAS oncogene family)
- SERPINE2 (serpin family E member 2)
- ARHGAP35 (Rho GTPase activating protein 35)
- GARS1 (glycyl-tRNA synthetase 1)
- H1-0 (H1.0 linker histone)
- SETD5 (SET domain containing 5)
- ANXA2 (annexin A2)
- NRP1 (neuropilin 1)
- LCORL (ligand dependent nuclear receptor corepressor like)
- FNDC3B (fibronectin type III domain containing 3B)
- RAD21 (RAD21 cohesin complex component)
- ZEB1 (zinc finger E-box binding homeobox 1)
- BIRC6 (baculoviral IAP repeat containing 6)
- STAT1 (signal transducer and activator of transcription 1)
- LMNA (lamin A/C)
- SEC31A (SEC31 homolog A, COPII component)
- SMC4 (structural maintenance of chromosomes 4)
- FAM162A (family with sequence similarity 162 member A)
- SCD (stearoyl-CoA desaturase)
- KDM5B (lysine demethylase 5B)
- ATRX (ATRX chromatin remodeler)
- STC1 (stanniocalcin 1)
- UBR5 (ubiquitin protein ligase E3 component n-recognin 5)
- PNRC1 (proline rich nuclear receptor coactivator 1)
- MORF4L1 (mortality factor 4 like 1)
- TNNC1 (troponin C1, slow skeletal and cardiac type)
- INHBA (inhibin subunit beta A)
- ATP13A3 (ATPase 13A3)
- CALM2 (calmodulin 2)
- GFPT1 (glutamine--fructose-6-phosphate transaminase 1)
- CAVIN1 (caveolae associated protein 1)
- RAB2A (RAB2A, member RAS oncogene family)
- DNAAF9 (dynein axonemal assembly factor 9)
- RLF (RLF zinc finger)
